# repaglinide-6135

Organism: Homo sapiens
Source: Harmonizome dataset CMAP Signatures of Differentially Expressed Genes for Small Molecules
Set type: small molecule perturbation
Association: gene-small molecule associations by differential expression of gene following small molecule perturbation
Measurement: gene expression by microarray

Increased expression (99):
- ADORA3 (adenosine A3 receptor)
- AHCYL2 (adenosylhomocysteinase like 2)
- AMACR (alpha-methylacyl-CoA racemase)
- ANGEL2 (angel homolog 2)
- APOE (apolipoprotein E)
- AREG (amphiregulin)
- ARHGEF11 (Rho guanine nucleotide exchange factor 11)
- ATP2B4 (ATPase plasma membrane Ca2+ transporting 4)
- AVIL (advillin)
- BCAS1 (brain enriched myelin associated protein 1)
- BIN1 (bridging integrator 1)
- CACNB4 (calcium voltage-gated channel auxiliary subunit beta 4)
- CACNG4 (calcium voltage-gated channel auxiliary subunit gamma 4)
- CAMK1D (calcium/calmodulin dependent protein kinase ID)
- CAV1 (caveolin 1)
- CCL20 (C-C motif chemokine ligand 20)
- CD163 (CD163 molecule)
- CDC50B (cell division cycle 50 P4-ATPase accessory subunit B)
- CFAP70 (cilia and flagella associated protein 70)
- CNNM1 (cyclin and CBS domain divalent metal cation transport mediator 1)
- COPE (coat protein complex I subunit epsilon)
- DOC2A (double C2 domain alpha)
- DPEP2 (dipeptidase 2)
- EFNA5 (ephrin A5)
- ELAC2 (elaC ribonuclease Z 2)
- EPN1 (epsin 1)
- FGD2 (FYVE, RhoGEF and PH domain containing 2)
- FKBP5 (FKBP prolyl isomerase 5)
- FLT3 (fms related receptor tyrosine kinase 3)
- FRS2 (fibroblast growth factor receptor substrate 2)
- FST (follistatin)
- FSTL4 (follistatin like 4)
- GPATCH4 (G-patch domain containing 4 (gene/pseudogene))
- GRIP2 (glutamate receptor interacting protein 2)
- HECW1 (HECT, C2 and WW domain containing E3 ubiquitin protein ligase 1)
- HS6ST1 (heparan sulfate 6-O-sulfotransferase 1)
- HTR1E (5-hydroxytryptamine receptor 1E)
- HYAL1 (hyaluronidase 1)
- IL11 (interleukin 11)
- IL1R2 (interleukin 1 receptor type 2)
- ITPR2 (inositol 1,4,5-trisphosphate receptor type 2)
- IZUMO4 (IZUMO family member 4)
- KCNE1 (potassium voltage-gated channel subfamily E regulatory subunit 1)
- KCNJ5 (potassium inwardly rectifying channel subfamily J member 5)
- KEL (Kell metallo-endopeptidase (Kell blood group))
- KIR2DL1 (killer cell immunoglobulin like receptor, two Ig domains and long cytoplasmic tail 1)
- KPLCE (KPRP N-terminal and LCE C-terminal like protein)
- L3MBTL1 (L3MBTL histone methyl-lysine binding protein 1)
- LRCH4 (leucine rich repeats and calponin homology domain containing 4)
- LZTS1 (leucine zipper tumor suppressor 1)
- MCCC2 (methylcrotonyl-CoA carboxylase subunit 2)
- MLLT10 (MLLT10 histone lysine methyltransferase DOT1L cofactor)
- MMP17 (matrix metallopeptidase 17)
- MMP19 (matrix metallopeptidase 19)
- MTARC1 (mitochondrial amidoxime reducing component 1)
- MYCNOS (MYCN opposite strand)
- MYH14 (myosin heavy chain 14)
- NF2 (NF2, moesin-ezrin-radixin like (MERLIN) tumor suppressor)
- OSGIN2 (oxidative stress induced growth inhibitor family member 2)
- OSMR (oncostatin M receptor)
- PADI1 (peptidyl arginine deiminase 1)
- PAIP2B (poly(A) binding protein interacting protein 2B)
- PDLIM5 (PDZ and LIM domain 5)
- PER1 (period circadian regulator 1)
- PGLYRP1 (peptidoglycan recognition protein 1)
- PIERCE1 (piercer of microtubule wall 1)
- PPP2R3B (protein phosphatase 2 regulatory subunit B''beta)
- PRB4 (proline rich protein BstNI subfamily 4)
- PVR (PVR cell adhesion molecule)
- REC8 (REC8 meiotic cohesin complex component)
- RUNX1T1 (RUNX1 partner transcriptional co-repressor 1)
- SAMD4A (sterile alpha motif domain containing 4A)
- SCIN (scinderin)
- SDC2 (syndecan 2)
- SERHL2 (serine hydrolase like 2)
- SEZ6L (seizure related 6 homolog like)
- SIRPA (signal regulatory protein alpha)
- SIRT3 (sirtuin 3)
- SLC16A5 (solute carrier family 16 member 5)
- SLC17A7 (solute carrier family 17 member 7)
- SP1 (Sp1 transcription factor)
- SPRR1A (small proline rich protein 1A)
- SPTLC2 (serine palmitoyltransferase long chain base subunit 2)
- SV2A (synaptic vesicle glycoprotein 2A)
- SWAP70 (switching B cell complex subunit SWAP70)
- TIGD6 (tigger transposable element derived 6)
- TMCC1 (transmembrane and coiled-coil domain family 1)
- TSC22D3 (TSC22 domain family member 3)
- TTC12 (tetratricopeptide repeat domain 12)
- UCP3 (uncoupling protein 3)
- VNN3P (vanin 3, pseudogene)
- VPS13C (vacuolar protein sorting 13 homolog C)
- WTAP (WT1 associated protein)
- ZBTB16 (zinc finger and BTB domain containing 16)
- ZER1 (zyg-11 related cell cycle regulator)
- ZNF205 (zinc finger protein 205)
- ZNF224 (zinc finger protein 224)
- ZNF484 (zinc finger protein 484)
- ZNF518A (zinc finger protein 518A)

Decreased expression (96):
- ACVR1 (activin A receptor type 1)
- ACYP1 (acylphosphatase 1)
- AKTIP (AKT interacting protein)
- ALG12 (ALG12 alpha-1,6-mannosyltransferase)
- ASB7 (ankyrin repeat and SOCS box containing 7)
- ASPN (asporin)
- C5 (complement C5)
- CA5BP1 (carbonic anhydrase 5B pseudogene 1)
- CAPN5 (calpain 5)
- CCL2 (C-C motif chemokine ligand 2)
- CD82 (CD82 molecule)
- CDR2L (cerebellar degeneration related protein 2 like)
- CEP295 (centrosomal protein 295)
- CHMP1A (charged multivesicular body protein 1A)
- COL15A1 (collagen type XV alpha 1 chain)
- COLQ (collagen like tail subunit of asymmetric acetylcholinesterase)
- CRABP2 (cellular retinoic acid binding protein 2)
- CSRNP2 (cysteine and serine rich nuclear protein 2)
- CTNNBIP1 (catenin beta interacting protein 1)
- CXCR2 (C-X-C motif chemokine receptor 2)
- CYSLTR1 (cysteinyl leukotriene receptor 1)
- DUSP8 (dual specificity phosphatase 8)
- DYM (dymeclin)
- EMSY (EMSY transcriptional repressor, BRCA2 interacting)
- ERN2 (endoplasmic reticulum to nucleus signaling 2)
- EYA3 (EYA transcriptional coactivator and phosphatase 3)
- FAM13B (family with sequence similarity 13 member B)
- FKBP14 (FKBP prolyl isomerase 14)
- GMEB1 (glucocorticoid modulatory element binding protein 1)
- GNA12 (G protein subunit alpha 12)
- GNA13 (G protein subunit alpha 13)
- GSTZ1 (glutathione S-transferase zeta 1)
- GUSBP3 (GUSB pseudogene 3)
- H2AC14 (H2A clustered histone 14)
- H2BC10 (H2B clustered histone 10)
- H2BC15 (H2B clustered histone 15)
- HERC3 (HECT and RLD domain containing E3 ubiquitin protein ligase 3)
- HP (haptoglobin)
- HRH1 (histamine receptor H1)
- HSPA4L (heat shock protein family A (Hsp70) member 4 like)
- IFT81 (intraflagellar transport 81)
- KATNIP (katanin interacting protein)
- KBTBD4 (kelch repeat and BTB domain containing 4)
- KCNMB1 (potassium calcium-activated channel subfamily M regulatory beta subunit 1)
- KDM7A (lysine demethylase 7A)
- LYPLA2P1 (LYPLA2 pseudogene 1)
- MACF1 (microtubule actin crosslinking factor 1)
- MAP3K20 (mitogen-activated protein kinase kinase kinase 20)
- MED9 (mediator complex subunit 9)
- MICALL2 (MICAL like 2)
- MRGBP (MRG domain binding protein)
- NDE1 (nudE neurodevelopment protein 1)
- NSUN6 (NOP2/Sun RNA methyltransferase 6)
- OR7E47P (olfactory receptor family 7 subfamily E member 47 pseudogene)
- PAK1 (p21 (RAC1) activated kinase 1)
- PAQR6 (progestin and adipoQ receptor family member 6)
- PIGL (phosphatidylinositol glycan anchor biosynthesis class L)
- PIN1 (peptidylprolyl cis/trans isomerase, NIMA-interacting 1)
- PLEKHA5 (pleckstrin homology domain containing A5)
- PNPLA6 (patatin like domain 6, lysophospholipase)
- PPIP5K1 (diphosphoinositol pentakisphosphate kinase 1)
- PPM1H (protein phosphatase, Mg2+/Mn2+ dependent 1H)
- PSKH1 (protein serine kinase H1)
- PYGB (glycogen phosphorylase B)
- RAB33B (RAB33B, member RAS oncogene family)
- RAB3IL1 (RAB3A interacting protein like 1)
- SETD1A (SET domain containing 1A, histone lysine methyltransferase)
- SHPK (sedoheptulokinase)
- SIDT1 (SID1 transmembrane family member 1)
- SIGLEC9 (sialic acid binding Ig like lectin 9)
- SLC38A6 (solute carrier family 38 member 6)
- SNX6 (sorting nexin 6)
- SPACA9 (sperm acrosome associated 9)
- STAG3L1 (STAG3 cohesin complex component like 1 (pseudogene))
- STX5 (syntaxin 5)
- TAS2R10 (taste 2 receptor member 10)
- TEDC2 (tubulin epsilon and delta complex 2)
- TICAM1 (TIR domain containing adaptor molecule 1)
- TMEM53 (transmembrane protein 53)
- TNFSF9 (TNF superfamily member 9)
- TRPS1 (transcriptional repressor GATA binding 1)
- TTBK2 (tau tubulin kinase 2)
- TWSG1 (twisted gastrulation BMP signaling modulator 1)
- UPB1 (beta-ureidopropionase 1)
- USP18 (ubiquitin specific peptidase 18)
- VPS39 (VPS39 subunit of HOPS complex)
- ZBTB38 (zinc finger and BTB domain containing 38)
- ZBTB39 (zinc finger and BTB domain containing 39)
- ZBTB48 (zinc finger and BTB domain containing 48)
- ZDHHC18 (zDHHC palmitoyltransferase 18)
- ZFYVE16 (zinc finger FYVE-type containing 16)
- ZKSCAN3 (zinc finger with KRAB and SCAN domains 3)
- ZMAT3 (zinc finger matrin-type 3)
- ZMAT5 (zinc finger matrin-type 5)
- ZNF428 (zinc finger protein 428)
- ZNF862 (zinc finger protein 862)
